Catechol-40 mg/kg in Saline-Rat-Spleen-0.25d
Rattus norvegicus, Enrichr library DrugMatrix

Set type: genes differentially expressed in rat or human cells and tissues after a compound
Resource: https://ntp.niehs.nih.gov/drugmatrix/

Up-regulated or higher (339):
Nop10, Rpl39, Mapre1, Rbbp7, Ccl6, Prdx2, Hspa5, Septin9, Prg2, Stmp1, Rab11b, Cdr2, Sh2b2, Tsc22d1, Mgst1, Atp5mc2, Rpl23, Id2, Hcfc1r1, Pck2, Uqcrc2, Rrbp1, Akr1a1, Snrpb, Bsg,
Psmb9, Atosb, Capg, Ewsr1, Slu7, Tomm20, Tsc22d4, Tacc3, Zfp638, Fam89b, Fxyd2, Unc93b1, Mrpl32, Rps10, Ctnnbl1, Rere, Srsf5, Hypk, Vim, Prkdc, Ifi35, Maf1, Syvn1, Adgre5, Tfrc,
Cic, Selenof, Pycard, LOC641523, Ndufb10, Uqcrh, Atp5mc3, Il16, Clta, Sfpq, Urah, Cnn2, Prpf38b, Sdf2l1, Pcbp1, Psmb7, S100a9, Fermt3, Hmgb1, Ifit1, Son, Arfgef1, Atp5f1c, Tagln2, Vsir,
Amfr, Rasa3, Hck, Hmbs, Tuba1b, Ndufs7, Tcp11l2, Wbp2, Ptpn18, Dazap1, Ywhah, Minpp1, Blk, C1qc, Fam120a, Pdcd6ip, Lrg1, Os9, Selenop, Ca2, Uba2, Abtb1, Secisbp2l, Ppp1ca, Wdr1,
Tcf7, Sdcbp, Ctse, Cotl1, Nit1, Pnp, Ciao2a, Ttyh3, Cmtm7, Fcna, Hnrnpf, Ptpn11, RT1-DMb, Cd37, Atp5mc1, Ybx1, Slc25a3, Bach1, Psmb3, Khk, Ran, Pts, Pdcd6, Eif3g, Ppp1cc,
Fmnl1, Lcp1, Rab29, Cmc1, Rps15, Use1, Hmox1, Ybx3, Atp2b1, Acta2, Srsf11, Gabarap, Wars1, Cdh1, Uhrf2, LOC498277, Sh3bgrl3, Eif4a1, Brd2, Cblb, Mrps23, Klrd1, Usp7, C1qa, Limd2,
Nap1l1, Snw1, Sdf4, Mmp14, Selenow, Pgls, Mkrn1, Myh9, Mpp1, Guk1, Arl6ip5, Stk10, Tmod1, Dnpep, Nr1h3, Skic8, Ppp2cb, Arf5, Rack1, Lsm14a, Hopx, Sfr1, Bnip3l, Mrps35, Lyz2,
Sertad2, Ddx39a, Rpl32, Atp5mf, Oxa1l, Rab8b, Tmed10, Snrnp200, Tubb5, Atp5f1d, Pkn1, Npm1, Ctla2a, Rpl35a, Eln, Rps17, Dnase1l3, Mrpl9, Mrps28, Cox5a, Cdca4, Xpo1, Cbll1, Cox7a2l, Psmb4,
Atp5f1a, Swi5, S100a4, Rab4b, Tpcn1, Bin1, Rnf10, Rhoa, Stmn1, Zfp410, Memo1, Ctsz, Nfe2, Mgp, Rnf130, Aldh3a2, Alox15, Rps6, Tbca, Lamp1, Fth1, Itm2c, Dek, Rpl10, Septin2,
Psma5, Trak2, Zfp36l1, Pnpla2, LOC100910973, Creg1, Lck, Cnot8, Tmcc2, Kdelr1, Rassf5, Ppp1r18, Cd53, Septin1, Lyl1, Rela, Rpl10a, Il2rg, Hnrnpm, Gclc, Ip6k1, Rps19, Nop53, Tmem176a, Tollip,
Rbm3, Cxcl10, Tmem14c, Tceal8, Gypc, Arhgap45, Ucp2, Isca1, Furin, Rsad2, Rpl13a, Akt2, Hipk1, Tns1, Tk1, Psme2, Plac8, Rps5, Arhgdib, Ndufb8, Snx2, Tagln, Cxxc5, Zfp469, Tgoln2,
Ppp1r9b, Cldnd1, Ppdpf, Cope, Pgk1, Cox7b, Smim7, H2az2, Mki67, Gpnmb, Fcmr, Cfl1, Taldo1, Nkg7, Bcas2, Rpl29, Psmd13, Nherf1, Sparc, Eva1b, Sdhb, Dstn, Rpsa, Rarres2, Pip4k2a,
Bap1, Cxcl12, Acyp1, Gch1, Nisch, Rps7-ps20, Cnppd1, Arpc1b, Calm2, Tln1, Lgals3bp, Trir, Eef2, Fbl, Cks2, Tubb4b, Ifngr1, Rpl12, Degs1, Ctss, Rab5if, Mxd4, Lamtor2, Npy, Cdc25b,
Prex1, Trim28, Rnaset2, Acp5, C1qb, Myadm, Nedd4l, Ttc1, Rps11, Exosc5, Hmgn1, Smarce1, Irf7, Gngt2

Down-regulated or lower (261):
Capn9, Csde1, Gsr, Paqr6, Syk, Apoe, Ndufb11, Alpk3, Sh2b1, Itpa, Tmpo, Leng9, Polr2g, Stt3b, Mgat3, Gadd45gip1, Rai14, Fbxo7, Hmga2, Gorasp1, Ndufa5, Dync1i2, Rps20, Usp2, Slc6a18,
Nup93, Mmp2, Tcp1, Csrp1, Asxl1, Sirt7, Iars1, Ap2m1, Sumo3, Vps51, Cdkn2c, Sert1, Glul, Pcsk7, Fam98a, Nsun2, Ints13, Mrpl28, Smad4, Pmvk, Adss2, Smox, Ube2r2, Ghdc, Psme4,
LOC685548, Ypel4, Papss1, Mag, Slpi, Mrfap1, Pik3cd, Nlgn2, Kcna2, Clp1, Pkd2, Slc7a1, Abcb10, Slc7a12, Srm, Cd36, Akap4, Gpbp1, Ptpn7, Hspe1, Sub1, Cmtr1, Bri3, Popdc2, Katnbl1,
Flna, Ddx6, Lage3, Serbp1, Jchain, Tmem256, Faap24, Osbpl9, Sptbn1, Clk4, Calm3, Mta2, Cisd1, Drosha, Septin5, Hrg, Rnps1, Exoc3l4, Smc3, Fcgrt, Tmem50a, Acaa2, Nptxr, Ptpn6, Hmgb2,
Wdr13, Snrnp40, Gldc, Appbp2, Otud4, Immt, Kmt2b, Mtus1, Ptgds, Mfge8, Rhoc, Usp18, Baz1b, Snrpel1, Stx1b, Tmed9, Araf, Slc4a1, Pabir1, Asic3, Lrba, Gsta2, C1qbp, Kel, Glod5,
Shmt2, Ccz1, Gnb1, Fech, Tacr1, Stradb, Psmd11, Nedd4, Sars1, Dpp7, Nedd8, LOC100912041, Cul3, Mcm3ap, Adora3, Ubl3, Fen1, Txn1, Tle5, Atp6v1a, Ddx42, Hnrnpk, Txnip, Ptprj, Gripap1,
Serpini2, Alad, LOC366772, Ptcd3, Cops4, Gask1b, Smad5, Gstp1, Baat, Inhbe, Setd1a, Rmnd5a, Dusp7, Msl2, Mrps5, Snx3, Cyb561a3, Upf3b, Fbxo9, Scn4a, Dapk1, Btf3, Ckap5, Sf3b2, Tmed7,
Marchf6, Prps1, Gstt3, Deaf1, Banf1, Gata1, Axin1, Ankrd10, Cdk1, Dennd4b, Spon2, Rpl6, Eif4e, Tgfbr1, Npc2, Xpo7, Capn15, Wipf1, G0s2, Ube2v2, Ppp4r3a, Adprs, Skap2, Phb2, Cnot10,
Chst10, Cxcl11, Tyrobp, Mrps7, Cdc42, Ccng1, Ibsp, Prf1, Fcf1, Slk, Atp5pb, Hemgn, Gpx3, Pgap6, Pklr, Ube2f, Actl6a, Sms, Vdr, Cib1, Ppp2r5c, Supt16h, Pola2, Cndp1, Arap1,
Kansl2, Fundc1, Cd1d1, Clpx, Abcb6, Lypla2, Dusp2, Cdk11bl1, Ivns1abp, RGD1563521, Ctbp1, Cdc50a, Pcmtd2, Apoa1, Slc20a2, Gpha2, Tnf, Carhsp1, Ankrd13c, Atp6ap2, Ddx24, Tpt1, Tent2, Trnt1, Pecr,
Ppp1r21, Cycs, Pld2, Abhd8, Zfand6, Nup210, Bzw1, St3gal6, Abtb2, Rrp7a, Mcm4
